CPC006 VCAP 24H-ro 28-1675 ?-160.0
Homo sapiens, Enrichr library LINCS L1000 Chem Pert

Set type: genes differentially expressed after treatment with a drug or compound
Resource: https://clue.io/

Up-regulated or higher (69):
AASS, ABCA1, ABCD3, ACO2, ADCYAP1, ADH5, AKAP13, AKT1, ASB4, ATF2, ATP2A3, ATP8A1, BNC2, C2CD5, CAPRIN1, CASKIN2, CBLL1, CCDC92, CCL25, CD81, CDC14A, CDKN2D, CFH, CLEC11A, CREB1,
DHRS12, DNAJC6, DNMT1, DPF2, EIF1AX, GGCX, GP2, GRID2, GTF2E2, GTSE1, GUF1, H2BC8, HNRNPA3, HOMER2, HOXB8, HSD17B11, IL6ST, JUN, LOXL1, MVB12B, NALF2, NRF1, PKP3, PPARG, PPFIBP2,
PPP1R14B, PPP2R5B, PPP4C, PTGDR, PTPRC, PTPRF, RBM15B, RRP8, SMYD3, SNCA, SORBS3, SPAG7, STX1A, TCF12, TM9SF1, ULK2, WWC2, ZNRF4, ZRSR2

Down-regulated or lower (164):
RPN1, FLJ11292, STXBP1, CCL8, FOLH1, FRAT2, LYRM1, COX5B, ANKRD36BP2, CLTA, H2AC4, BACH1, GUCA2B, ASGR2, PSMB10, CA12, DEGS1, GFRA2, CD86, CIAPIN1, ARFGEF2, BMP5, P4HA2, STAT5B, H2BC9,
HMBS, BRCA2, CEACAM5, H2AC8, GNA11, ARMC8, C2CD2, ABHD2, ACTR5, FERMT2, AMH, APAF1, ASNS, ALAD, PAFAH1B3, BTN3A1, C7, FUBP1, ALOX12B, ZMIZ1, GNAS, GPLD1, BCL2L1, DSCC1, HNRNPC,
CALR, KIF14, GRK3, ADGRE3, FXYD3, AGGF1, GDF2, CR2, ARL4A, CD47, TGFBR2, DBN1, PRKACA, CHST3, CETP, EIF4EBP1, DSG2, OXCT1, DNAJC9, DLX4, ARHGAP26, DCAKD, DYNC2LI1, PLEKHH3, CDK2,
LSR, COL5A1, ARL1, BATF, HPCA, DDX5, APOC4, ARHGEF40, ASB1, ADRB2, PSME2, CIAO3, CACNG1, NCK2, EED, FGFR2, DDR1, FUT2, H2AC6, CNOT4, CDKL5, AP4S1, DDOST, CAPNS1, FRAT1,
APOE, ANKHD1, CLTC, NAXD, TRAM2, IL1B, CD84, BAD, TARBP1, GTF2A1, CDH18, JMJD6, ACOT13, CDC16, AMD1, ASTN1, PPP1R13B, CDKL3, MYL9, ZC2HC1C, HOXC4, CES3, KIFBP, GPX7, PIP4K2B,
GFI1B, C8A, SACK1E, ALOX12, CLDN9, ELMO1, ATP8B4, CHRNA4, GPATCH3, TIMM17B, CACYBP, FGF18, SERPINA6, ARHGAP28, GNB3, LAGE3, BCL6, GMIP, DNAJC1, CYP2C9, ADCY1, TENT4A, CBFA2T2, GK, ADAM5,
CLPX, ADGRA2, GABRG2, HROB, NOTCH1, EGFR, CADM4, ATP6AP2, DAXX, ARSB, CHMP6, GUCY1A2, ARAP3, ANKRD12
